# Genes Up-Regulated In Human HD Cingulate Cortex Vs Control PMID32070434

Organism: Homo sapiens
Source: Enrichr library HDSigDB Human 2021
Set type: gene signatures collected for Huntington's disease research
Resource: https://www.hdinhd.org/

Genes (515):
HLA-DMB, TLR1, CYP19A1, OTOS, SIX6, C7, SELL, HOXA10, CXCR1, GBP1, FEZF1, PXDC1, CASS4, NFATC2, EFNA4, TINAGL1, RUNX3, CDK2, HOXA5, CD37, TLR3, SULT1C3, SELPLG, HSD11B2, FAM89A,
CLIC1, RGS18, IKZF1, S100A9, HMOX1, MS4A7, MSR1, HVCN1, HSPB1, ULBP2, IGKV2-30, ATOH8, LBX2, SLC23A3, NFATC1, GJA5, NWD1, IGHG1, CDA, SPP1, IGKC, CD44, KIF1C, SLC15A3, IL2RG,
APOLD1, WWTR1, RNASE2, TUBAL3, UCP2, CSF3R, GPR146, PCK1, CD163, FCGR2B, EVI2B, IRAK3, SERPINA5, AQP1, ANGPT1, DOK1, TRIP10, LAIR2, IGHV3OR16-8, HLA-DRB3, S100A8, ZNF217, CHRM5, IGKV4-1, SIGLEC5,
C4A, STAB1, SCIN, GRTP1, GMNN, ANKRD22, GABRR2, RANBP3L, LCN10, IP6K3, PTPRC, IGKV1D-43, ULBP1, IGKV1D-8, GMPR, MT2A, TBX5, HOXD11, ACP3, LMNTD1, ALOX5AP, IGLC3, SMAD6, PDGFRL, GBP2,
CCL2, CIITA, MTHFD2, IGHV6-1, FNDC11, C4B, IGKV3D-11, IRF8, RFX4, PARVG, TXNIP, EBI3, SERPINH1, MRGPRF, OR7A17, SNAI1, IGKV3D-7, PADI2, ARMC12, ATAD3B, RIPK4, CRYAB, DAPP1, LHX1, IL1R2,
MT1X, SLC51B, IGHA2, FCGR3A, PDK4, PITX2, HOXC12, SRGN, CLMN, ZIC5, PLEKHF1, PHYHD1, GJA4, RGS1, SPN, LBX1, KCNE4, CHST6, SLC1A5, CD109, LAT2, ADH1C, HLA-DRB5, PTAFR, IL1R1,
TAAR3P, SOX9, H1-2, ATAD3A, CYBA, EMP1, PARD3, AEBP1, BCL6B, PRKY, TLDC2, NFKB2, APOL1, KCNE3, SERPINA1, TNFRSF10C, PLIN1, UHRF1, CAVIN2, PRRG4, SLC11A1, YAP1, PLCG2, CLEC18C, EN1,
WFIKKN2, FZD2, FCGR2A, DEPP1, IGKV1OR2-108, TLR2, IGKV2-24, NPC1L1, OSMR, FZD7, ABCC2, EMX2OS, ZIC2, KCNJ15, FTH1P19, S100A11, TGFB3, TNFRSF10D, GPR183, NOS3, FLT1, CD93, IGHV3OR16-17, PAPOLB, PLIN4,
NCMAP, ZFP36L2, FOXJ1, FOSL1, FGR, HLA-DRA, GEM, HLA-DRB1, RASL12, NUP210L, TPD52L1, SAP25, RESP18, IGLC6, PLOD3, MMEL1, FTHL17, HOXC8, CEBPD, CHST3, HDAC1, DDIT4L, HLA-DOA, ADIPOR2, TLR7,
IGHG4, SULT1C4, HLA-DQA2, CD14, DOCK2, KCNJ13, ZFP36L1, LBP, TASL, FCGBP, POU4F2, TNFRSF10A, GYS2, MSLN, CRYBA1, SLAMF8, SERPINE1, H2AC8, ANGPT2, APOL2, EVX1, IFITM3, ADH1A, NKX6-1, ZBED6,
SYK, IGKV1D-33, MARCHF3, IGKV3D-15, ID3, IGHG3, LYVE1, SASH3, HCLS1, GJA1, SH2D2A, C3, ADAMTS2, LRRC32, MYOT, IGKV3-7, OR7C2, ADGRE1, PLAC8, NDE1, SELENOP, IFITM2, IL18R1, IGHG2, FCRLA,
LCN6, MPZL2, SH2D1A, PECAM1, HAND1, IGKV3D-20, ZFP36, HPR, TLR4, ITPRIP, MS4A14, CXCL10, GALNT15, CDH23, FAM151A, HPGDS, GLI1, SEMA3F, NANOGP8, BARX1, IGKV1-8, LAPTM5, GLIS3, H2AC4, DOCK8,
CDC42BPG, IGLC2, VSIG4, PAX1, IL13RA1, TMEM156, CD74, CLEC18B, TSPAN11, HLA-DQA1, FKBP5, GAB3, SRARP, ADGRG7, TULP1, IGKV3-15, LGALS9, ADPRH, FAM167B, HIC1, CKM, RNASE3, SLC52A3, IL18, C3AR1,
TNFRSF10B, FBLN1, ITGA5, CLEC4E, IGKV3OR2-268, HIGD1C, SMTN, TPSB2, GLI2, GATA2, NFAM1, CSTA, BNC2, SULT1B1, TPSAB1, COMP, SIX5, SIPA1, WAS, IGKV3-20, MS4A6E, PON2, TLR8, PTPN6, MZB1,
RAB20, FOXF1, GBP3, HP, CLEC4D, HK2, B4GALNT2, ATAD3C, CCR1, ITPKB, EVC2, SLC16A9, INPP5D, MS4A4E, ITGB4, FPR1, FYB1, PDGFRB, ADORA3, BCAR3, STON1, B4GALT1, A4GALT, SNX20, AGTR1,
PKN3, FOXA3, MECOM, IL15RA, ULBP3, SLC27A6, IL9, ADAM28, IGHA1, C1QA, FBXL7, SYTL4, KLHL6, PLA1A, HOXC4, SHOX2, HOXA11, CYTIP, LCP1, CP, SLC39A12, LGALS9B, RNASE6, GPR4, TNFRSF11B,
CCDC194, MNX1, CMKLR1, TLR6, CHST5, TNFRSF1B, STON1-GTF2A1L, CLEC5A, HOXC13, PROK2, SOCS3, MS4A6A, PPBP, HIF3A, ADH1B, FCGR2C, IGKV2D-24, CD86, PITX1, HAND2, TNFRSF12A, RFTN2, C1QB, TNFSF8, LAIR1,
LEF1, OR7C1, AZGP1, NGFR, ZC3H12A, SGO1, CMTM7, H2BC5, OR7A10, SAMD11, IGKV2D-30, YBX3, CCR2, TYROBP, CD4, ICAM1, ADAMTS1, VSIR, CASP4, NCF4, EGFR, BAG3, GFAP, STEAP4, LILRA5,
CTSS, TLR5, MYBPH, SIGLEC14, MS4A4A, TMT1B, TFAP2C, TBX15, LRP4, CCR5, TFEC, SLC2A5, TRIM34, C4B_2, NANOGP1, CSF1R, S100A4, IGKV1-12, CXCR2, SLC7A2, MMRN1, FCGR3B, HOXC10, MAFF, CASP5,
PCDHGB6, HSPA1A, COLEC12, PIK3R6, CLEC18A, SLC14A1, GPT2, LGALS9C, IFITM1, SLC6A12, HOXD10, FOXD1, LRG1, LYZ, CSF3, IGHV3-11, STX11, HOXD9, HLA-DRB4, SLC7A7, AHNAK, POU4F1, MFNG, THEMIS2, IGKV3-11,
TJP2, IL17RB, DDIT4, ITGB2, AJUBA, APLNR, GAPT, SLCO4A1, IGKV1-33, NANOG, NLRC5, CSF1, TMIGD3, PILRB, PRKX

Study: PMID:32070434
